Gene set: AD-82-OW73_1uM
Species: Homo sapiens
Database: Harmonizome dataset NIBR DRUG-seq U2OS MoA Box Gene Expression Profiles
Description: Dose=1uM, 4-[6-Tert-butylsulfonyl-7-(2-methoxyethoxy)imidazo[1,2-a]pyridin-3-yl]-6-chloropyridin-2-amine, Receptor-Interacting Serine/Threonine-Protein (RIP-2) Kinase 2 Inhibitors;SELECTIVE INHIBITOR OF RIPK2 targeting RIPK2 (Novartis, 145949517)
Link: https://pubchem.ncbi.nlm.nih.gov/compound/145949517
Set type: drug perturbation
Association: gene-drug perturbation associations by differential expression of gene following drug perturbation
Measurement: gene expression by RNA-seq

Increased expression (4):
- TMSB10 (thymosin beta 10)
- MT1E (metallothionein 1E)
- RPS2 (ribosomal protein S2)
- SELENOW (selenoprotein W)

Decreased expression (1):
UBE2C
